Organism: Mus musculus
Source: Enrichr library HDSigDB Mouse 2021
Set type: gene signatures collected for Huntington's disease research
Resource: https://www.hdinhd.org/

Genes (525):
Abca3, Abcb7, Abcd1, Acot10, Actl6b, Adgrg2, Agap2, Aifm1, Aldh1a2, Alg13, Alpk3, Amer1, Ammecr1, Amn, Amot, Ankrd11, Ankrd34b, Antkmt, Ap1s2, Ap3m2, Apbb2, Apex2, Apoo, Apool, Ar,
Araf, Arhgap4, Arhgap45, Arhgap6, Arhgef17, Armcx1, Armcx2, Armcx3, Armcx4, Armcx5, Armcx6, Arx, Astn2, Atg4a-ps, Atp2a3, Atp6ap2, Atp7a, Atrx, Avpr1a, Bcap31, Bcor, Bcorl1, Bex1, Bex3, Bmp8a,
Brcc3, Brwd3, C1galt1c1, Cabcoco1, Cacna1f, Carmil2, Cask, Ccdc160, Ccdc22, Cd99l2, Cdk16, Cdkl5, Cdx4, Celf6, Cetn2, Cfap47, Cfap91, Chm, Chml, Chrdl1, Ciart, Cilp2, Cited1, Ckb, Clcn4,
Clcn5, Cmc4, Cmya5, Cnih3, Cnrip1, Col4a5, Col4a6, Comp, Cox7b, Cpeb1, Cplx3, Csnk1d, Cstf2, Ctbs, Ctps2, Cul4b, Cxcl12, Dab2ip, Dancr, Dbx1, Dcaf12l1, Dcaf12l2, Dchs2, Ddr1, Ddx3x,
Ddx3y, Dgkk, Diaph2, Diaph3, Dio3, Dkc1, Dlg3, Dmd, Dnaaf6, Dnai1, Dock1, Dock11, Dusp1, Dusp9, Dynlt3, Ebf1, Ebf3, Ebp, Eda, Efcab3, Efnb1, Eif1ax, Eif2ak4, Eif3m, Elf4,
Elk1, Emd, Eml3, Enox2, Eola1, Espn, Fabp5, Fam120c, Fam219a, Fam3a, Fancb, Fbxo21, Fgf13, Fhl1, Fhl2, Fmc1, Fmr1, Fndc1, Foxd3, Foxg1, Foxo4, Frmpd4, Ftsj1, Fundc1, Fundc2,
Fzd1, Fzd7, Gab3, Gabra3, Gabrg1, Gabrq, Gata3, Gcnt2, Gdf7, Gdi1, Gla, Glipr1l2, Gpc3, Gpkow, Gpr173, Gpr25, Gprasp1, Gprasp2, Gria3, Gripap1, Grm1, Grp, Gspt2, Gykl1, H2bc18,
H3c2, H4c6, Haus7, Hccs, Hcfc1, Hdac6, Hdx, Henmt1, Hmgb3, Hmgn5, Hnrnpf, Hnrnph2, Hoxa2, Hoxa3, Hoxa4, Hoxa5, Hoxb1, Hoxb3, Hoxb6, Hoxb7, Hoxb9, Hoxd10, Hoxd8, Hoxd9, Hs6st2,
Hsd17b10, Hspa2, Hspb1, Htatsf1, Htr2c, Huwe1, Idh3g, Igbp1, Ikbkg, Ikzf3, Il13ra1, Il4i1, Insyn2a, Ints6l, Irak3, Irs2, Jade3, Junb, Kank1, Kcna7, Kcnc3, Kcnc4, Kcnd1, Kcnk9, Kcnn4,
Kcns2, Kdm3b, Kdm5c, Kdm5d, Kif17, Kif21b, Klf8, Klhl24, Klhl34, Klhl4, Lage3, Lamp2, Lancl3, Las1l, Ldoc1, Lhx1, Lhx8, Lig4, Lman2, Lonrf3, Lrch2, Macrod2, Maff, Maged1, Maged2,
Magee1, Magee2, Mageh1, Magt1, Map1lc3a, Map4k1, Map7d3, Mbnl3, Mbtps2, Mcf2, Mcts1, Mecp2, Med12, Med14, Mex3b, Mga, Mgmt, Mid1, Mid1ip1, Mir1247, Mmgt1, Morc4, Morf4l2, Mospd1, Mospd2,
Mpdu1, Mpl, Mpp1, Mpp2, Mrpl36, Mrtfb, Msl3, Msx2, Mta2, Mtcp1, Mthfd1l, Mtm1, Mtmr11, Myadml2, Mylk, Myo1g, Naa10, Nap1l2, Ndp, Ndufa1, Ndufb11b, Nexmif, Nhs, Nhsl2, Nkap,
Nkrf, Nkx2-6, Nlgn3, Nono, Nr5a1, Nrbf2, Nrip2, Nrip3, Nrk, Nsd1, Nsdhl, Nsun5, Nup62cl, Nxph1, Nxt2, Ogt, Otud5, Pak3, Paqr9, Pbdc1, Pcdh11x, Pcdh19, Pcyt1b, Pdcd5, Pde4c,
Pdgfra, Pdha1, Pdha2, Pdlim2, Pdzd11, Pdzd8, Per3, Pfn3, Pgk1, Pgrmc1, Phf6, Phf8, Phka2, Piga, Pim2, Pir, Pja1, Pls3, Plxna3, Plxnb3, Pnck, Porcn, Pou3f2, Pou3f4, Ppp1cc,
Ppp1r14a, Ppp1r3f, Ppt2, Pqbp1, Praf2, Prdm14, Prdm2, Prdx4, Prkcz, Prkx, Prps1, Prrg1, Prrt1, Prrt3, Psmd10, Ptgds, Ptprn, Ptprn2, Rab33a, Rab39b, Rab6a, Radx, Rai2, Rap2c, Raver1,
Rbbp4, Rbbp7, Rbm10, Rbm3, Rbm41, Rbmx, Rbmxl1, Rec8, Renbp, Reps2, Rgn, Rgs14, Rhob, Rhpn2, Rin3, Rlim, Rnf128, Rnf207, Rnf32, Rnpc3, Rp2, Rpgr, Rpl10-ps3, Rpl36a, Rpl36al,
Rpl39, Rps4x, Rps6ka3, Rps6ka6, Rragb, Rtl4, Rtl5, Rtl8a, Rtl9, Rtn3, Scn4a, Sh3bgrl, Shroom4, Six6, Skap1, Slc10a3, Slc25a14, Slc25a43, Slc25a5, Slc25a53, Slc35a2, Slc44a2, Slc6a12, Slc6a8, Slc9a6,
Slitrk2, Smad2, Smarca1, Smim10l2a, Sms, Snx12, Snx21, Sowaha, Sowahd, Sox1, Sox3, Sp8, Speg, Srsf4, Ssr4, Stag2, Stk26, Stmn4, Stoml1, Stxbp5l, Sumo3, Suv39h1, Syn1, Syp, Sytl1,
Tab3, Taf1, Taf4, Taf7l2, Taf9b, Tbc1d25, Tbc1d8b, Tbcd, Tbl1x, Tbr1, Tbx22, Tceal1, Tceal3, Tceal5, Tceal7, Tceanc, Tfe3, Thbs1, Thoc2l, Timm17b, Tmem121b, Tmem164, Tmem167b, Tmem185a, Tmem255a,
Tmem35a, Tmlhe, Tmsb15a, Tmsb4x, Tnfaip2, Tril, Trim71, Trmt2b, Tro, Trpc4, Trpc5, Tsc22d3, Tspan7, Tspyl2, Tsr2, Tssk3, Ttc22, Ttc32, Uba1, Ube2a, Ubqln2, Upf3b, Uprt, Usp51, Utp14a,
Uxt, Vax1, Vbp1, Vwa3b, Wdr13, Wdr44, Wdr45, Xiap, Xk, Xkrx, Yipf6, Zbtb46, Zc3h12d, Zc4h2, Zcchc12, Zdhhc15, Zdhhc9, Zfp36l2, Zfx, Zic3, Zmat1, Zmym3, Zscan18, Zxdb, Zyg11a

Gene set: Changes In DNA Methylation In Occipital Lobe Region Of AD Vs Control GSE72778
Study: GSE72778
